PAIP2B
Homo sapiens, Harmonizome dataset CM4AI KOLF21J CRISPRi Gene Perturbation Atlas

poly(A) binding protein interacting protein 2B. Most mRNAs, except for histones, contain a 3-prime poly(A) tail. Poly(A)-binding protein (PABP; see MIM 604679) enhances translation by circularizing mRNA through its interaction with the translation initiation factor EIF4G1 (MIM 600495) and the poly(A) tail. Various PABP-binding proteins regulate PABP activity, including PAIP1 (MIM 605184), a translational stimulator, and PAIP2A (MIM 605604) and PAIP2B, translational inhibitors (Derry et al., 2006 [PubMed 17381337]).[supplied by OMIM, Mar 2008] (NCBI Entrez Gene Database, 400961)

Set type: gene perturbation
Association: gene-gene perturbation associations by differential expression of gene A following perturbation of gene B
Measurement: gene expression by RNA-seq

Increased expression (214):
VIT, CAMP, PCDHB1, RIMBP2, SLC25A45, DUSP10, CCL5, HBA1, FETUB, OLIG3, SCGN, USP26, SLC5A7, GGT5, ACTL10, HBA2, NTRK2, CFHR3, HLX, PLEKHG7, ZNF282, SLC6A4, ASB10, SLC30A2, UPB1,
R3HDML, GLB1L, AOC1, RAB7B, TAS2R43, PADI1, THEM6, OR51Q1, STEAP4, RNF39, FAM181B, TNFSF10, CD68, TTLL8, CRIPT, OC90, HBZ, ATOH8, GRIN2C, MPL, TRPM8, DNAAF19, SLC7A13, C6orf47, HBG2,
ACER1, ELOVL3, FOXN4, OR6F1, OR52E5, F5, NECTIN1, VSIR, NSG2, LOC122526780, SMIM45, EZHIP, MUCL3, H1-8, FLACC1, JAML, AJM1, CCN6, GATA2, MOV10L1, GJD2, C1QTNF9, GLP2R, SLC9A3, APOBEC1,
SH3TC2, MYH13, ZIC4, ULBP2, EXOC3L1, CCR9, CLDN22, PXDC1, GDF6, GDF9, FRK, TAS1R1, ABHD15, PLB1, NR0B1, GLIPR1L2, SCN10A, KLK14, UTS2R, UTS2B, CPSF4L, CTAGE9, S100Z, BSPH1, POF1B,
CLEC9A, MAGED4B, GPR150, MRLN, PRSS38, CLIC3, LYZ, ARHGAP25, FNDC1, TPSG1, CHRNA6, CHI3L2, TEKT2, LYL1, CCL18, COX7B2, LMOD3, TBXA2R, ALDH3B2, IL36R, FAM177B, SLC6A17, TEX11, SST, P2RX2,
SLC32A1, PRPH, FANCB, LAMP5, ACKR3, LMX1B, PRRX1, CARD6, FKBP1C, GOLGA8J, PSORS1C1, LY6G6C, CARNS1, ADGRF4, ROM1, PPEF2, OR52N2, MMP3, MLC1, HLA-DQB2, DBX2, MEPE, ARHGAP40, KCNA3, PRR33,
GPR146, ZNF366, ENDOU, SLC38A8, IL17REL, DES, PLA2G4D, PDCD1, CHRFAM7A, BARHL2, FCN3, KMT2D, SPMIP2, ZNF853, BCAS1, CEP112, CNN2, MALSU1, FBXO45, ZNHIT6, CCDC78, ZNF513, IKBKG, MEP1B, WFDC8,
PCDHAC1, SDSL, TPH1, SPON2, SHLD2, DIP2B, LIFR, C19orf25, NKIRAS2, AGO1, JADE1, BGN, USP3, KLF3, TOP2A, NTM, NDST3, CHERP, EID2, NETO1, MREG, USP9X, H2BC14, BMF, IQCB1,
GLOD4, KIAA0513, TP53BP1, TENM4, FBXO34, DPY19L2, ZMIZ2, DPH2, ZNF579, EDNRA, SLC7A5, TAC4, NANP, HLA-DMA

Decreased expression (100):
CPHXL2, HAS1, RASSF6, PLA2G10, CEP44, TMEM184A, PITX2, ISLR2, CDC40, PXT1, SUN3, HSPB2, FNDC7, ASB18, HYAL3, HARS1, OPRM1, FMOD, TBX10, NCAN, NFILZ, SLC22A14, SYCP1, LRRD1, SLC26A4,
SERPINE1, ZMYND10, EIF4E1B, PCDH12, MUC19, KLK6, FCER1G, EDN1, ARFRP1, CD53, CALR3, TP63, GSDMD, KLHL10, COX19, PRDM10, CHMP4A, MAP3K11, MYH2, MXD3, POLR2C, EIF4E, IMMP1L, NDRG3, CASS4,
TFEB, SSC5D, CFAP74, MARCHF10, PGM5, SPATA20, DMKN, SNX15, HOMEZ, TMOD3, GRAMD2A, ADCK2, TXN2, RBFA, MAPK15, PPP4C, SPEF2, ATAD3B, ERO1A, MYBL1, LCA5L, ZNF517, SLC6A11, CFAP44, GALNT18,
RECQL4, ANXA4, ZNF836, TRAPPC2L, ZNF860, PIBF1, MAP4K1, SURF1, TBC1D16, SCLY, BEST4, GPRC6A, RAMP3, RHOV, PLEKHN1, CSTF1, NOX4, NTNG2, FAM131A, GRB2, TAF2, LTO1, MLEC, NOP58, GCK
